Gene set: CHEMBL2397099
Species: Homo sapiens
Database: Enrichr library Proteomics Drug Atlas 2023
Set type: proteins whose abundance changes after treatment with a compound
Resource: https://www.nature.com/articles/s41587-022-01539-0

Up-regulated or higher (147):
CLN3, PPAT, ALAS1, STYK1, SEMA4G, KLHDC8B, AZGP1, MZT2B, YBX3, ZNF440, CUL4B, TRAFD1, UBXN2A, BRWD3, RPA2, ABHD2, CAP1, KLK7, PRELID3B, ZNF652, ZNF600, ABHD4, CSNK1D, TFDP2, RIBC2,
MCOLN2, EID2, ZNF714, SERPINC1, B2M, TMED10, ALPK3, TBL1XR1, KALRN, PPP1R3D, DKK1, LRP12, TMEM98, MEX3C, PPP4R4, BRCC3, RPS29, HIPK1, ABHD3, ENPP5, NECTIN3, PSMA8, TNFRSF21, ARHGEF19, CYP24A1,
ADAMTS7, SLC3A2, ARHGAP18, ATIC, GGT1, DNAH14, RRAGC, DDTL, TEAD2, STMN2, ERGIC2, ATP5PB, KMT2B, MCM8, CPEB2, GPRC5C, ZBTB3, POP4, SLC1A3, ATE1, TMC6, ASB3, YTHDC1, RPS21, CDC5L,
DUS4L, RPL14, CYP51A1, TRIP6, DHDDS, TRIM7, SLF2, SHPRH, PLPP2, TMEM11, SPCS1, TRIM21, RHOT2, LEPROTL1, PIR, NUS1, NR3C1, HNRNPA2B1, DUOX1, TMEM209, VPS37B, PKHD1, SLC38A7, COPS7A, BAIAP3,
CNBP, SLC35F3, MLLT3, ZNF544, METTL6, LMCD1, ZNF768, SEMA3A, N4BP3, CDON, FBXO3, METTL22, MAN2A2, MCM9, PTPRK, ATP6V1F, ZNF354B, ST3GAL6, ZNF566, NUP43, ZNF707, CCAR2, ITPR2, CUBN, RNF115,
TP53, MINDY2, FBXW8, NEIL1, COQ4, PLEKHG2, PDCD4, RPL13, TRIM28, TRIM29, SLC4A3, STX1A, PEX1, ZBED8L, XDH, TSN, ZC3HAV1L, MISP3, CTSB, TAF8, ZBTB38, TMED3

Down-regulated or lower (149):
AKT1S1, EPDR1, CLCN5, LRRC8B, UQCRQ, GRHL1, PRR3, ONECUT3, FSIP2, FLNB, IGFBP6, GREB1, SLC29A2, MRAS, GJB3, STEAP3, ANKRD22, FANCF, ZNF101, SCYL3, MTRF1L, TOR4A, ZNF775, JPT1, ADCY10,
WDR5B, SNRPF, ZBTB1, F3, PHC1, NBEAL1, PAIP2, ZNF227, TRDMT1, MAPKBP1, CIB1, RPL37, SEPTIN4, KDF1, TOR2A, ZDHHC3, DOLPP1, E4F1, COQ10B, PVR, FBXL15, SUPT7L, FANCE, ZNF700, CD22,
TIGD2, ELOVL1, OSBP2, LRRC46, MEST, SPTB, AZI2, CPPED1, ERICH5, SPRYD7, ELOB, JMJD4, PIP5K1A, HMGCS1, KIF1B, POLR2I, RAET1G, ANGPTL4, ATF3, KLHDC3, SLC6A9, ACVR1B, ZNF14, DNM1L, COL11A1,
IER3IP1, TTN, APBA3, ZFAND3, FDFT1, RCE1, UBQLN1, TRIM9, TUFT1, CLN8, COL14A1, RASSF1, MSMO1, PIGW, ZFP37, KCTD21, HNF4A, ARHGEF4, AGRN, ITGA7, RIPK4, OSER1, ZC3HAV1, PIM1, ZNF319,
CHRD, ERCC6, EGR1, RABIF, PHF12, IRF2, RNF145, FAM222B, NRBP2, ZCCHC7, CALB2, REEP1, VDAC2, ZNF555, CEP72, VGF, CPE, SNX13, MSLN, SELENBP1, HLA-F, TRAIP, ZFP36, ABLIM2, RAD54L,
FBN3, NAA38, FGFR1OP2, ZFP1, ENC1, FDXACB1, PAG1, KLHL5, VPS37A, R3HDM4, LYRM7, CA8, DNPEP, LTBP4, RAB3A, ABHD15, SIKE1, GRAMD1A, PEX5, FABP6, KLHDC10, TSPAN31, DENND3, ECHDC3
